Organism: Homo sapiens
Source: KEA3, L1000FWD kinase drug targets library
Content: genes that change under drugs that target the kinase (L1000)

Genes (408):
ABCD3, ACSL3, ACTN1, ADGRA3, ADM, AHCY, AIF1, AIM2, AKAP7, AKT3, ALDH3A1, ALDOB, AMD1, ANP32A, AP1S1, APH1A, APOC1, APP, ARHGAP29, ARHGEF2, ARPC4, ASCL1, ATOX1, ATP2B4, ATP4B,
ATRX, AZGP1, B4GALT5, BAHCC1, BAX, BEX3, BGN, BLNK, BMP4, BTK, CA2, CALD1, CAPG, CAPN2, CCK, CCN2, CCND2, CCNI, CCT5, CD14, CD163, CD164, CD200, CD24, CD38,
CD40, CD53, CD9, CD93, CDC20, CDC42, CDC42SE1, CDKN3, CEACAM1, CELF2, CEP70, CFD, CHST7, CISD1, CLC, CLEC3B, CLGN, CLIC3, CLK4, CNN3, COG5, COL15A1, COL2A1, COL4A5, COL4A6,
COL5A2, COPB2, COX7A1, CPA3, CPE, CPNE1, CRABP2, CRK, CSGALNACT1, CTSB, CXCL1, CYB5A, CYBB, CYP4B1, CYRIA, DDIT4, DDX21, DEFB1, DES, DGKD, DHRS2, DIPK1A, DLK1, DLST, DMD,
DNAJB6, DNAJC12, DNTT, DOP1A, DSC2, DZIP3, E2F8, EDNRA, EEF1A2, EGFR, EID1, EIF3M, EIF5B, ELANE, ELF1, EMX2, ENC1, ENDOD1, ENPEP, ENPP2, EPAS1, EPHA4, EREG, ERGIC3, ERH,
ETHE1, EXT1, EYA2, F2RL1, F8, FABP4, FABP5, FAIM, FAM107A, FAM117A, FAM13A, FAS, FASTKD5, FBXO11, FCER1A, FCER1G, FCGRT, FEZ1, FGF13, FGFR3, FH, FKBP1A, FLNB, FMO2, FMOD,
FOLR1, FOXG1, FPR1, FSCN1, FSD1, FUT8, FXR2, FYB1, GAD1, GATAD2A, GNAS, GOLM1, GPX3, GRB14, GSTP1, H1-0, H1-2, H2AC6, H2BC4, H2BC8, HCP5, HDC, HEG1, HERPUD1, HIVEP2,
HLA-DQA1, HLA-DQB1, HLA-DRA, HMOX1, HNMT, HNRNPA0, HOXD1, HPGD, HSP90B1, HSPA4L, HSPA8, HSPD1, ID4, IFI27, IFITM1, IFRD2, IGF2R, IGFBP5, IGFBP7, IKZF1, IL2RG, IL32, IL6ST, IL7R, IQGAP2,
IRS2, KLF13, KLF2, KLF4, KRT18, KRT5, LAMP3, LAP3, LDB2, LGALS3BP, LIMCH1, LMO4, LOX, LRRC41, LRRN3, LTF, LYN, LYPLA1, MAF, MAFB, MAN1A1, MAP4K4, MAP7, MAPK1IP1L, MAPT,
MAT2A, MAX, MCAM, MET, MEX3D, MICU2, MIR22HG, MME, MMP11, MMP14, MMP9, MMUT, MRPS2, MRPS30, MXRA5, MYBL1, MYCN, MYH2, MYO5C, NAMPT, NDN, NDNF, NFATC3, NHERF1, NMD3,
NPIPA1, NPM3, NQO1, NR4A3, NSDHL, NT5DC2, NT5E, NTRK2, OLFM1, OLFM4, ORC1, PALLD, PAPOLA, PCOLCE, PDE4B, PDIA4, PDLIM1, PECAM1, PEG10, PIEZO2, PIGG, PKD1P1, PLAGL1, PLCB3, PLCB4,
PLIN2, PLK1, PLOD2, PLPP3, PLPPR4, PLS3, PLXNA1, PMM2, PODXL, PRDM2, PRDX2, PRKACB, PRKAR2B, PRKCB, PRUNE2, PSAP, PSMD2, PTGER3, PTGER4, PTGIS, PTGS1, PTGS2, PTPRO, PXDN, PXMP2,
RAB13, RAB4A, RAB5C, RAB9A, RAC1, RAD23B, RAD51C, RBL2, RCAN1, REG1A, REG3A, RHOQ, RNF167, RNPS1, RPN2, RRP12, RRS1, RTN2, RYR1, S100A12, S100A2, S100A8, S100A9, SAT1, SATB2,
SCAND1, SCGB1A1, SDC1, SDC4, SEC22B, SELL, SEMA3C, SERPINA1, SERPINF1, SFTPB, SGPP1, SHB, SLA, SLC12A2, SLC16A1, SLC25A37, SLC27A2, SLC29A1, SLPI, SMAD7, SMYD2, SOD2, SORBS3, SORL1, SOX4,
SPAG9, SPEN, SPTSSA, SRSF6, SST, STAT1, STAU1, STX18, SULF1, SULT1C2, SUPT4H1, SVIL, SYNM, TACSTD2, TBC1D4, TBCD, TCP1, TES, TF, TGFBR3, TLCD3A, TLR4, TMED2, TMEM97, TMSB15A,
TNFRSF21, TNS3, TRAF4, TRIB3, TRIM22, TRIP6, TSPAN7, TST, TTC3, TXNIP, TXNL4B, TYROBP, UCP2, VDAC1, VEGFA, VPS28, WASHC4, WASL, WNT5A, WT1, WWOX, XAF1, YBX3, YTHDC1, YWHAE,
ZC3H15, ZDHHC11, ZEB1, ZFP36L1, ZNF264, ZNF580, ZNF586, ZNF83

Set: PIK3CA.PIK3CG CPC014 A375 6H:BRD-K63915849-001-01-1:10
